Set: CXCR4 knockdown 96h HCC515
Species: Homo sapiens
Database: Enrichr library L1000 Kinase and GPCR Perturbations
Set type: genes differentially expressed after knockdown, knockout, mutation or overexpression of the named gene
Resource: https://clue.io/

Up-regulated or higher (300):
ATF5, ADGRF1, LOC100130741, VPS50, RENBP, LOC79999, CCKAR, RPS23, DTX2, LFNG, TUBA8, LTB4R2, CSNK1G1, PIK3R4, NEURL1, APP, GLRA1, MPL, NPY6RP, GABARAPL3, COPS2, RPS27, PRX, SIGLEC6, KDM5C,
ADRA1A, GLP2R, PRICKLE3, XIAP, CALD1, PRY, ZNF695, CASP5, POLR2A, ICOSLG, CHRNB3, ARSD, SOX15, ZKSCAN8, PRKX, STAMBPL1, SYT12, DNAAF1, HCN2, ZC3H7B, PVT1, ERCC2, CBLB, GRTP1, THAP3,
CSRP2, TCP11L1, JPH2, MC2R, ENOX2, HPS4, PRPS1, SUPT5H, HEMK2, CHST5, CYP2A13, KCNA2, CDH20, GRIN1, RXFP3, APC2, KLHL20, RARA, FMO6P, MCOLN3, MYCT1, C14ORF56, ETV7, PAX9, FDFT1,
HOXC6, CPLX2, SSX7, DHX34, PLA2G4A, DLG4, WDR4, HAND2, KRT35, TEX41, LOC100288594, FUT6, CCDC82, ASB7, AMN, PDX1, TNR, GAGE1, PBOV1, DENND6B, GNAT1, DKFZP434A062, CACNA1C, IDUA, ABCC9,
SYT2, PDGFB, MYCNOS, CRACDL, ABCD4, EPO, OR12D2, UBR2, ST3GAL4, S100G, LATS1, PNPLA2, PDE6A, OR1F2P, TRPC4, TERF2IP, KRT18, NFKB2, NPFFR1, FLJ20712, OPRM1, MCM3AP, CDC14A, IL21, NBR2,
ASIP, SRC, POU3F4, TBX6, CCDC9, INHBC, MED14, MTNR1B, RGS7, UBE3A, CBX8, ALX3, CCDC134, PFKL, RUNX2, LINC02249, IL5RA, KIAA1654, H2AC15, BEST1, CABP2, LHX1, CELF3, KCNC2, MLL4,
WSCD2, ATP1B4, HHLA2, LCOR, GPR31, GRIP2, HMX1, RIMS2, ZIC4, RPS3A, CYP2F1, RRP1, CDX2, GNRHR, ZNF358, LIG3, CEACAM4, TBX4, RTEL1, HIF3A, ATXN7L1, NPAS1, NPHP1, VCPIP1, HSF4,
P2RX3, SHPK, MIR600HG, STK25, MARK4, BTN2A3P, UPF1, FSHB, TRGV5, GLP1R, FKBP6, PPID, SNPH, TP53TG5, RPL18, NKX2-5, TMC7, NOX5, BTRC, MTOR, PCDHA10, RGS6, PRRC2A, RASAL2, SMC1A,
LIMS2, ARK2N, BTK, CFAP410, KIF24, FBXO22, ADAM20, C13ORF41, UQCRC2, H4C13, MYBBP1A, ATP6V0A2, ACHE, APBA1, IGFALS, TMPRSS5, CYP2B6, BBC3, GPRIN2, KSR1, SMIM2, LOC145678, ATP2B3, GHR, RAX,
SH3PXD2A, QSER1, SLC8A1, RFPL3, RPS29, HDAC6, ABL2, ARHGEF11, TRIB3, TRIM31, IGH, DENND1B, ECE2, NT5M, SLC12A4, TSHB, HCFC1, DYRK1A, CGGBP1, ZNF771, ARHGAP11A, GABPA, TAS2R14, PHYHIP, CYP4F12,
IL17A, TAAR3P, NCBP3, SOS2, TEX15, PRO2964, INSIG1, RPS16, ZBTB33, ZNF574, DUX1, FLJ11710, VPS53, PLEKHG3, DMC1, HUWE1, KIAA1549L, PRKACG, PITX3, GPR135, POU3F1, NF1, RANBP10, ATP10A, FAM186A,
GSTCD, TJP1, WDTC1, RANBP1, RARB, GP5, AP4E1, NFKBIL1, GSK3A, LOC100129648, GTPBP1, GRIN2D, MYLK3, SPIN2A, SLC25A17, EPB41L5, NEUROD4, PIWIL2, ALDOAP2, PCDHGA9, CCDC57, RPL6, P2RY1, CLBA1, MUSK

Down-regulated or lower (300):
AAK1, AANAT, ABCA11P, ABCB11, ACTR5, ACTR8, ADAM19, ADCK2, ADM, AGAP2, AGGF1, AKAP5, ALK, ANKLE2, ANKMY1, AOC2, APCS, ARHGAP1, ARHGAP26, ARHGEF2, ARIH2, ASTN1, ATG10, ATG3, ATMIN,
ATP2B4, ATP9B, ATRN, BCAP29, BRF1, BTBD18, BUB1B, C1orf21, C1QL1, C22orf31, C3, CAMK4, CAPN2, CASC3, CCDC121, CCDC33, CCDC40, CCHCR1, CCNJL, CD101, CDADC1, CDKAL1, CDX4, CEP112, CEP63,
CEP97, CFAP74, CHRD, CHRNA4, CNOT2, CNTNAP1, CNTNAP3B, COL19A1, COPS7A, CORT, CPS1-IT1, CPSF4, CRHR2, CRYGA, CSPG5, CSTF1, CYRIB, DAP3, DCAF1, DDO, DENND5B, DEXI, DHRS7, DHX32, DNAH9,
DNAJC16, DSN1, E2F1, EEF2KMT, EIF4G2, ELP6, EPYC, ESRRB, EXOSC2, FAM106A, FAM174B, FBXO24, FBXO41, FCGR1A, FGF22, FKBP4, FRMD1, FSTL4, FUS, GABRG3, GARNL3, GATA2, GDF11, GDF15, GGTLC2,
GNA12, GNAS, GNRH1, GNRH2, GON4L, GPATCH4, GPR173, GPR75, GTPBP8, H2AP, H3-4, HACD3, HCFC2, HCRTR1, HERC3, HEXIM1, HFE, HOXB8, HOXD12, HS3ST3B1, HTR7P1, ICMT, IMPG2, INPP1, INPP4A,
INPP5B, INSRR, IRGC, JMJD6, KCTD2, KIR2DL1, KIR2DL2, KIR2DS1, KPNA1, KRI1, KRT37, KRT76, KRTAP5-9, LDHAL6B, LECT2, LENEP, LGALS13, LIMK1, LPCAT3, LRAT, LRRC23, LUC7L2, LY6G6E, MAPKAPK3, MBL1P,
MCMBP, MCPH1, MGAT5, MGC2752, MKRN7P, MMP20, MRPL19, MRPL20, MRPS11, MTHFD2, MTMR10, MTMR9, MTUS2, MYO7B, MYRIP, NACA2, NELFCD, NENF, NOX3, NPAP1, NPAS3, NRF1, NUP85, ODF1, OPN1SW,
OPRL1, OTUD7B, PCBP2, PCDHA3, PCNX2, PDLIM7, PEG10, PHF24, PIK3C3, PKIA, PLA2G2E, PLEKHM1, PLSCR1, POLG, POLR2I, PPP1R37, PPP2R5A, PPP6R3, PRAMEF12, PRKAA2, PRKN, PTCD2, PTPRA, PWP1, QPCTL,
RAB28, RAN, RBBP9, RDH8, RGCC, RGP1, RGS10, RIC3, RND3, RNF111, RNF8, ROPN1B, RORB, RPGRIP1, RPL23A, RPL7, RPLP1, RPN1, RPS13, RPS24, RRM2, SCAPER, SCARB2, SCRG1, SDC1,
SELENOT, SELL, SERGEF, SF3B2, SH2D1A, SH2D3A, SH3TC2, SHH, SLC18A3, SLC35A2, SLC35A5, SLC35F2, SLC5A4, SLC66A3, SLC7A5, SMPD1, SNAPC3, SNTB2, SNX29, SNX29P2, SPP2, SPRED2, SPRYD7, SPTLC2, SRPK2,
SSTR1, SSX5, STAB2, STMN3, STX2, SYN3, SYNGR4, TADA3, TAF4, TAOK3, TBC1D30, TBL1Y, TCP10L, TESPA1, TEX13A, TFDP3, TMEM223, TPI1, TRA2B, TRAV8-3, TRIM46, TTC12, TTC21B, TTI2, TUBGCP2,
UBE2D2, UBQLN3, UMPS, UTY, VIM, WASHC4, WDCP, WDR11, WIPF1, ZBTB7C, ZC2HC1C, ZCCHC4, ZCWPW1, ZFP2, ZFY, ZHX3, ZNF276, ZNF324, ZNF460, ZNF467, ZNF484, ZNF7, ZNF821, ZSCAN32, ZWINT
